Gene list: Stat2 Influenza Bacterial Super-Infection GSE119029 1
Species: Mus musculus
Database: Enrichr library RNAseq Automatic GEO Signatures Mouse
Study: GSE119029
Set type: genes differentially expressed between conditions of a GEO RNA-seq study

Up-regulated or higher (250):
Fcmr, Gm14648, Sprr2a1, Selenom, Gm2606, Ido1, Neurl3, Gm10291, Mrps21, Clec11a, Srm, Mt2, Iglc1, Amh, Tpmt, Socs1, Igkv8-21, Ly6g5b, Kif5a, Gyg1, Akr1cl, Hk3, Apol11b, Marco, Gdf15,
Cd209d, Entpd4b, Prelid2, Chrdl2, Amdhd2, Pygm, Igkv2-137, Apol6, Copz2, Ung, Creg1, Exoc3l4, Ftl1, Calhm6, Prrx2, Plcd1, Ighg3, Igtp, Ccl24, Ifng, Shc2, Gm8976, Serpina3i, Tubb3, Cacna1g,
Vwa1, Ccl21a, Gbp8, Zglp1, Tekt5, Gfra4, CR974586.5, Igkv5-37, Art4, Ubd, Dnm1, Ighg1, Lrmda, Gm13301, Gm9013, Inpp5j, Hepacam2, Apol10a, Igkc, Crabp2, Pabpc4, Hmgcs2, Pilrb1, Cthrc1, Igkv6-17,
Fam131b, Ccdc184, Gm16867, Igkv8-19, Tcim, Gbx2, Wars1, Stx2, Sdf2l1, Igkv3-4, Trim15, Upp1, Gm7384, Pth1r, Mif, Bst1, Tmem254, Ighg2c, Wfikkn1, Gm7204, Igkv4-53, Colec11, Nol3, Spata20, Batf2,
C1qtnf6, Cyb5r1, Irf1, Rcn1, H2-Oa, Gimap5, Aqp6, Matk, Serf1, Dhtkd1, H2-DMb2, Igkv8-27, Lgals1, Nt5dc2, Rasl2-9, Actg2, Plac9, Cdc42ep2, Col20a1, Noc4l, CAAA01147332.1, Ppm1n, Entpd4, Yif1b, Smyd5,
Fxyd6, Mybpc3, D130007C19Rik, Ighv1-82, H3c1, Gm12091, Ube2ql1, Ccl22, Ggct, Sprr2a2, Jchain, Osr2, Ier5l, Gm15191, Atp5f1d, Pusl1, Garin4, Hbb-bt, Lta, Glycam1, Icam4, Igkv12-41, GM15440, Cd209e, Rpl21-ps8,
Col24a1, Isyna1, Il24, Ighv1-63, Lipe, Icam5, Cldn6, Gcsam, Slc43a1, Atp23, Sardh, Plppr3, H2-DMa, Sfrp4, Trgc1, Aif1l, Igkv1-117, Tubb5, Ascl3, Ptp4a3, Ccl19-ps4, Gapdh-ps16, Gpha2, Cd79a, Txnl4b,
CCL21C, Igkv2-109, Card19, Nme2, Slamf8, Gm2163, Igkv5-48, Igha, Cxcr1, Mzb1, Pdcd1lg2, Igkv10-96, Impdh2-ps, Bzw2, Impdh1, Gja4, Tvp23a, Ephx2, Rpsa-ps10, Klrb1b, A2m, Atox1, Hba-a1, Krt17, H2bc11,
Gbp2, Serpina3f, Acta2, Rspo4, Ccl8, H2-Ob, Bid, Mt1, Ighd, AI413582, Usf2, Hba-a2, Zfyve28, Gm15590, Mmp17, Irf8, Serpinf2, Atp6v0c, Phgr1, Apol10b, Bcs1l, Gm15267, Lap3, Cxcl9, Kars1,
Mvd, Ccl19, Tnfsf13b, Mybph, Ppp1r3c, Hbb-bs, Cnn3, Apol11a, Cpz, Tbkbp1, Capn12, Oosp1, Spon2, Apol7c, Ninj1, Mgst3, Serpina3g, Gm12416, Clec4n, Igkv19-93, Pkmyt1, Gm10600, Prdx5, B230217C12Rik, Nr1h2

Down-regulated or lower (250):
Helz2, Cngb3, 1700030J22Rik, Tent4a, Oas1g, Rpgrip1l, Igsf11, Gabrp, Wdfy1, Dmbt1, Ifi209, Stra6l, Nectin4, Bmp8b, Sass6, Arhgef33, Phf11c, Erich3, Muc20, Tmem67, Fndc7, Hap1, Entpd3, Fam3b, Coch,
Aqp4, Kcnc2, Tdrd7, St8sia2, Foxn4, Tsku, Lca5, Lypd8, Piwil4, Htr4, Il22ra1, Zfand4, Wdr19, Rigi, Zfp750, Zup1, Mcidas, Pnpt1, Ms4a14, Nt5c3, Gna14, Galnt5, Irf7, Isg15, Sidt1,
Ccdc170, Phf11b, Tbx18, I830077J02Rik, H2-Q6, Adam28, Fmo3, Myb, Plet1, Togaram2, Il4i1, Vtcn1, Ifit3, Mndal, Parm1, 2210408I21Rik, Chd9, Lhx2, Slc1a1, Gm7592, Ifih1, Plekha4, Lipg, Map9, BC147527,
Trp73, Ankrd45, Dpy19l2, Nr1d2, BC094916, Prr18, Prokr1, Cmpk2, Me3, Shisa8, Bpifb1, Ccdc40, Slc24a3, Nmnat2, Adcyap1r1, Ms4a4c, Fga, Fam13a, Ddx60, Vsig1, Herc6, Ifit1bl1, Pcyt1b, Kcnab1, Efcab7,
Rsad2, Oas2, Clic6, Fbxo43, Cxxc4, Apol9a, Ak9, Tor3a, Map3k19, Slc5a1, Ifi206, Cep126, Hsh2d, Nwd1, Klhdc7a, Clec14a, Slfn4, Slc1a2, Gm5431, Hsd11b2, Tor1aip2, Setdb2, Oasl2, Lgals3bp, Rtp4,
Ifit3b, Stat2, Eif2ak2, Dck, Ccno, Siglec1, St8sia6, Muc5ac, Znfx1, Arhgap18, Elmod1, Usp18, AW011738, Oas1a, Ifi213, Nwd2, Fign, Ptprz1, Chrnb4, Cckar, Saxo2, Clca1, Muc5b, Stil, Rnf213,
Ift70b, Celsr1, AC125149.3, Dnah5, Ifi204, Apod, Acp3, Trpm6, Mx1, Phf11a, Fsd1l, Trim6, Trim25, Cnga2, Adamts5, Slc27a2, Cep128, Fer1l4, Rnf225, Cgas, Pigr, Htra4, Phf11d, Deup1, Slco1a5,
Oasl1, Ifit2, Mthfr, Daxx, Adamdec1, Lgals9, Ern2, Cldn2, Tcerg1l, Hspa4l, Trim30a, Spag16, Gpr31b, Slfn8, Oas3, Lrp2bp, Nek2, Plekha7, Cldn8, Elapor1, Plch1, Cnksr2, Crocc2, Cd300e, Dusp18,
Ace2, Wdr72, Bmpr1b, Mtus1, Zfp872, Ms4a6b, Ifi44, Isg20, Csprs, Celsr2, Trim34a, Saxo6, Ifi211, Gmnc, Rsph4a, Tent5a, Fgg, Mx2, Topaz1, Smim45, Spats2l, Itih2, Apol9b, Dhx58, Tor1aip1,
Spdef, Cdh15, Cldn23, Trim30d, Sox2, Esm1, Esrrg, Ifi27l2a, Slc10a5, Ccdc14, Vnn3, Sp100, Ift54, Anks1b, Lrriq1, Oas1c, Mat1a, Camk2b, Ifit1, Rassf10, Cfap47, Atp10a, Nnt, Dnah12, Cd300ld5
